BRD-K99252563_QL-XII-47_BT20_3_h_0.04_um
Homo sapiens, Harmonizome dataset LINCS L1000 CMAP Signatures of Differentially Expressed Genes for Small Molecules

Set type: small molecule perturbation
Association: gene-small molecule associations by differential expression of gene following small molecule perturbation
Measurement: gene expression by L1000 assay

Increased expression (25):
- TRIM2 (tripartite motif containing 2)
- TIPARP (TCDD inducible poly(ADP-ribose) polymerase)
- SCYL3 (SCY1 like pseudokinase 3)
- SOX9 (SRY-box transcription factor 9)
- MAFF (MAF bZIP transcription factor F)
- TES (testin LIM domain protein)
- LPAR6 (lysophosphatidic acid receptor 6)
- CHIC2 (cysteine rich hydrophobic domain 2)
- TM4SF1 (transmembrane 4 L six family member 1)
- RND3 (Rho family GTPase 3)
- JUN (Jun proto-oncogene, AP-1 transcription factor subunit)
- GADD45A (growth arrest and DNA damage inducible alpha)
- EIF5A (eukaryotic translation initiation factor 5A)
- OPN3 (opsin 3)
- RHOB (ras homolog family member B)
- KDM3A (lysine demethylase 3A)
- TRIB1 (tribbles pseudokinase 1)
- ATF3 (activating transcription factor 3)
- TBX3 (T-box transcription factor 3)
- CYP1B1 (cytochrome P450 family 1 subfamily B member 1)
- IER3 (immediate early response 3)
- 1060P11.3
- TFAP2C (transcription factor AP-2 gamma)
- HCAR3 (hydroxycarboxylic acid receptor 3)
- MMP7 (matrix metallopeptidase 7)

Decreased expression (14):
ABAT, ATP2A2, CAPG, CTSB, F2R, FAS, FERMT1, HPRT1, LGALS1, MXRA5, SEL1L3, SPP1, SYT1, TMEM47
